Organism: Homo sapiens
Source: Harmonizome dataset Carcinogenome Chemical Perturbation Carcinogenicity Signatures
Set type: small molecule perturbation
Association: gene-small molecule perturbation associations by differential expression of gene following small molecule perturbation
Measurement: gene expression by L1000 assay

Increased expression (17):
ABCC5, CCDC92, USP7, HBA1, BZW2, CENPE, RPP38, SETD1B, FZD7, WIF1, PDXDC1, GFOD1, PAGR1, ARHGAP17, ATAD2, CARHSP1, ANKRD10

Decreased expression (44):
- DHRS7 (dehydrogenase/reductase 7)
- TIMP1 (TIMP metallopeptidase inhibitor 1)
- COG2 (component of oligomeric golgi complex 2)
- PCNA (proliferating cell nuclear antigen)
- CYCS (cytochrome c, somatic)
- HAT1 (histone acetyltransferase 1)
- MRPS2 (mitochondrial ribosomal protein S2)
- PPP1R26 (protein phosphatase 1 regulatory subunit 26)
- PAEP (progestagen associated endometrial protein)
- CDC45 (cell division cycle 45)
- LSM5 (LSM5 homolog, U6 small nuclear RNA and mRNA degradation associated)
- GDF15 (growth differentiation factor 15)
- MSN (moesin)
- COQ4 (coenzyme Q4)
- PIK3C2B (phosphatidylinositol-4-phosphate 3-kinase catalytic subunit type 2 beta)
- PLGRKT (plasminogen receptor with a C-terminal lysine)
- VILL (villin like)
- DZANK1 (double zinc ribbon and ankyrin repeat domains 1)
- AGTR1 (angiotensin II receptor type 1)
- COXFA4 (cytochrome c oxidase associated subunit FA4)
- BPHL (biphenyl hydrolase like)
- PLAAT4 (phospholipase A and acyltransferase 4)
- DYNC1I2 (dynein cytoplasmic 1 intermediate chain 2)
- ADARB2 (adenosine deaminase RNA specific B2 (inactive))
- CBX3 (chromobox 3)
- MAN1B1 (mannosidase alpha class 1B member 1)
- LZTS3 (leucine zipper tumor suppressor family member 3)
- OTOR (otoraplin)
- INPP5E (inositol polyphosphate-5-phosphatase E)
- GGCT (gamma-glutamylcyclotransferase)
- PBLD (phenazine biosynthesis like protein domain containing)
- LRRN2 (leucine rich repeat neuronal 2)
- PTGDS (prostaglandin D2 synthase)
- LOC122539214 (Zinc finger protein LOC122539214)
- TRPM6 (transient receptor potential cation channel subfamily M member 6)
- GJD2 (gap junction protein delta 2)
- CCDC57 (coiled-coil domain containing 57)
- TSPAN15 (tetraspanin 15)
- NMRK1 (nicotinamide riboside kinase 1)
- IDH3B (isocitrate dehydrogenase (NAD(+)) 3 non-catalytic subunit beta)
- SLC6A5 (solute carrier family 6 member 5)
- THNSL2 (threonine synthase like 2)
- SOX12 (SRY-box transcription factor 12)
- ANAPC2 (anaphase promoting complex subunit 2)

Gene list: CRCGN015_MCF10A.WT.HP_24H:K02
2,4-dichlorophenol 33.1 um perturbation at 24 h in MCF10A.WT.HP (Carcinogenome)
